Organism: Homo sapiens
Source: Harmonizome dataset LINCS L1000 CMAP Signatures of Differentially Expressed Genes for Small Molecules
Set type: small molecule perturbation
Association: gene-small molecule associations by differential expression of gene following small molecule perturbation
Measurement: gene expression by L1000 assay

Increased expression (23):
AKAP12, CP, DEPTOR, FAM117A, FHL1, FZD5, IL1R1, LOX, MBNL2, MFAP5, MN1, MT1M, MYL9, OSR2, PEX11A, PIR, SLC2A10, SLC39A14, SULF1, TAGLN, THBS2, TMEM47, TPM2

Decreased expression (9):
ETV1, MMP1, MMP9, POLB, RASA1, RRM2, TM4SF1, TMEM158, UBE2S

Gene list: BRD-K05104363_PD-184352_MDAMB231_24_h_1.11_um
